# CISD1

Organism: Homo sapiens
Source: CM4AI KOLF21J CRISPRi Gene Perturbation Atlas, Harmonizome

Up-regulated genes (265):
ACTL8, ACTR1A, ADGRV1, ADH1B, ADRB2, ADTRP, ALDH3A1, ALDOB, ALG10B, ANKRD55, APOBEC1, APOH, ARHGAP20, ARL13A, ARMH3, ASB15, ASCC3, ATRNL1, B3GNT5, B3GNT9, BEST3, BHMT2, BLNK, C10orf105, C11orf91,
C1orf146, C1orf202, C1QTNF6, C1QTNF9B, C5orf46, CABP4, CALHM1, CAPN14, CBLN2, CCDC124, CCDC13, CCDC181, CCDC27, CCDC87, CCL17, CCR6, CD244, CD83, CDR2L, CFAP52, CFAP99, CH25H, CHRDL2, CHRFAM7A, CHRNA10,
CHRNG, CIRSR, CLCNKB, CMAS, CNR2, COL20A1, COX7A2, CPSF4L, CRHR1, CRTC2, CTDSPL, CTNNB1, CYP2W1, DAPL1, DISC1, DLGAP2, DLX5, DMRTB1, DNAAF6, DNAJC17, DOCK1, DRICH1, DUSP7, ECM1, EDF1,
EEF2KMT, EMCN, EMP1, ENPP6, EPC2, EPPIN, ERAP2, ERBB4, ETNPPL, EVI2A, EXOC5, EZHIP, FAM177B, FANCD2OS, FARSB, FBXO39, FGF8, FGFBP2, FGL2, FMO2, FOXS1, FPR1, GABRA4, GABRR2, GATA3,
GCSAM, GFOD1, GGA1, GJB5, GNG13, GNLY, GOLM1, GREP1, GTF2H2C, GUCY2F, H2AC17, H2BK1, HBA1, HIPK1, HLF, HNRNPA2B1, HS3ST6, HTR4, IGFL3, IHO1, IL23R, INHBB, INSRR, ITGAM, ITPKC,
KCNA6, KCNC2, KCNH5, KCNK4, KLF1, KLK7, KRABD1, KRT81, LAMC3, LOC128125816, LRMDA, LRRC10B, LRRC56, LUC7L, MAB21L1, MAB21L2, MAGIX, MED31, MLNR, MMP12, MOAP1, MPPED1, MRPS31, MS4A1, MUC6,
MYL3, MYOZ3, NANOS3, NDUFB7, NEK9, NLRP5, NOP58, NPIPA5, NPY2R, NR4A3, NR5A2, NXPH3, OCM, OOSP3, OPN5, OPRK1, OR51I2, OR52H1, OR56A5, OR56B2, OR8J1, OSTN, PCDHGB4, PCDHGB5, PIGK,
PIPOX, PLAAT2, PLVAP, PMPCB, PNLIPRP3, PPARA, PPP1R14D, PRSS22, PSCA, PSG8, PSMA5, PSMB2, PSORS1C2, PTBP1, PTCRA, PTPRH, PTRH2, QRICH2, RAD23B, RASAL3, RASEF, RBM23, REV1, RGS21, RNPEPL1,
RRM2, RSKR, S100B, SACK1A, SCN3A, SCNN1G, SHOX2, SIGLEC7, SIRPB1, SLC16A6, SLC7A6OS, SLC9A4, SLC9C2, SMCO3, SP5, SPAAR, SPANXC, SPATA25, SPATA31G1, SPDYC, SPMIP1, SPOCK2, SSH1, STX3, SYT15,
TAS2R5, TBC1D3I, TBX22, TCAP, TCP11, TEX19, TLR6, TMEM14A, TMEM191B, TMEM204, TMEM43, TPPP3, TPSB2, TRIM6, TRIM7, TRPC5OS, TTC22, TTR, TUBB8B, TZMP1, UAP1L1, UBE2A, UCP1, ULBP1, USP22,
USP45, VCX3A, VMO1, WDR74, WDR82, WWC2, YIPF5, ZACN, ZBED6, ZC3H12D, ZNF436, ZNF493, ZNF620, ZNF705D, ZNF792
